Almonertinib (mesylate)_RPMI-7951
Homo sapiens, Harmonizome dataset Tahoe Therapeutics Tahoe 100M Perturbation Atlas

Almonertinib (mesylate) perturbation in RPMI-7951 cell line (Tahoe Therapeutics)

Set type: drug perturbation
Association: gene-drug perturbation associations by differential expression of gene following drug perturbation
Measurement: gene expression by RNA-seq

Increased expression (100):
- MYH9 (myosin heavy chain 9)
- MT2A (metallothionein 2A)
- HNRNPA2B1 (heterogeneous nuclear ribonucleoprotein A2/B1)
- SERPINE1 (serpin family E member 1)
- CEMIP (cell migration inducing hyaluronidase 1)
- COL5A1 (collagen type V alpha 1 chain)
- MSN (moesin)
- CALU (calumenin)
- PABPC1 (poly(A) binding protein cytoplasmic 1)
- COL6A1 (collagen type VI alpha 1 chain)
- POTEF (POTE ankyrin domain family member F)
- CALR (calreticulin)
- HLA-B (major histocompatibility complex, class I, B)
- COL1A1 (collagen type I alpha 1 chain)
- COL6A2 (collagen type VI alpha 2 chain)
- P4HB (prolyl 4-hydroxylase subunit beta)
- AGAP1 (ArfGAP with GTPase domain, ankyrin repeat and PH domain 1)
- PPP1R15A (protein phosphatase 1 regulatory subunit 15A)
- GOLGA4 (golgin A4)
- DDIT4 (DNA damage inducible transcript 4)
- TGFBI (transforming growth factor beta induced)
- COL1A2 (collagen type I alpha 2 chain)
- HMGA1 (high mobility group AT-hook 1)
- ERO1A (endoplasmic reticulum oxidoreductase 1 alpha)
- GRB10 (growth factor receptor bound protein 10)
- FOSL1 (FOS like 1, AP-1 transcription factor subunit)
- RPL13A (ribosomal protein L13a)
- FMNL2 (formin like 2)
- ZNF292 (zinc finger protein 292)
- HNRNPA1 (heterogeneous nuclear ribonucleoprotein A1)
- PFN1 (profilin 1)
- ANLN (anillin, actin binding protein)
- LMNA (lamin A/C)
- SPTBN1 (spectrin beta, non-erythrocytic 1)
- NAMPT (nicotinamide phosphoribosyltransferase)
- SPARC (secreted protein acidic and cysteine rich)
- RPL23 (ribosomal protein L23)
- ESYT2 (extended synaptotagmin 2)
- RPS12 (ribosomal protein S12)
- GAPDH (glyceraldehyde-3-phosphate dehydrogenase)
- UBR5 (ubiquitin protein ligase E3 component n-recognin 5)
- IGFN1 (immunoglobulin like and fibronectin type III domain containing 1)
- ANKRD11 (ankyrin repeat domain 11)
- GANAB (glucosidase II alpha subunit)
- FLNA (filamin A)
- NDRG1 (N-myc downstream regulated 1)
- PFKFB4 (6-phosphofructo-2-kinase/fructose-2,6-biphosphatase 4)
- TMF1 (TATA element modulatory factor 1)
- ARRDC3 (arrestin domain containing 3)
- NUP58 (nucleoporin 58)
- TPM3 (tropomyosin 3)
- ZC3HAV1 (zinc finger CCCH-type containing, antiviral 1)
- SPOCK1 (SPARC (osteonectin), cwcv and kazal like domains proteoglycan 1)
- GNPDA1 (glucosamine-6-phosphate deaminase 1)
- ENO1 (enolase 1)
- MAP2K1 (mitogen-activated protein kinase kinase 1)
- COL7A1 (collagen type VII alpha 1 chain)
- PCBP2 (poly(rC) binding protein 2)
- DNAJC5 (DnaJ heat shock protein family (Hsp40) member C5)
- MMP14 (matrix metallopeptidase 14)
- ITPR1 (inositol 1,4,5-trisphosphate receptor type 1)
- SFPQ (splicing factor proline and glutamine rich)
- RPS8 (ribosomal protein S8)
- RPS3 (ribosomal protein S3)
- WAC (WW domain containing adaptor with coiled-coil)
- KMT2C (lysine methyltransferase 2C)
- FAM168A (family with sequence similarity 168 member A)
- SLC6A6 (solute carrier family 6 member 6)
- HNRNPU (heterogeneous nuclear ribonucleoprotein U)
- RPL37A (ribosomal protein L37a)
- ITCH (itchy E3 ubiquitin protein ligase)
- SLC2A3 (solute carrier family 2 member 3)
- P4HA1 (prolyl 4-hydroxylase subunit alpha 1)
- RPL35A (ribosomal protein L35a)
- HDGF (heparin binding growth factor)
- FAM20C (FAM20C golgi associated secretory pathway kinase)
- BRD2 (bromodomain containing 2)
- ZCCHC7 (zinc finger CCHC-type containing 7)
- MYO9B (myosin IXB)
- PDK3 (pyruvate dehydrogenase kinase 3)
- PRKRIP1 (PRKR interacting protein 1)
- FAM162A (family with sequence similarity 162 member A)
- KIRREL1 (kirre like nephrin family adhesion molecule 1)
- PLEKHA4 (pleckstrin homology domain containing A4)
- BPNT2 (3'(2'), 5'-bisphosphate nucleotidase 2)
- VASP (vasodilator stimulated phosphoprotein)
- HNRNPDL (heterogeneous nuclear ribonucleoprotein D like)
- ZNF12 (zinc finger protein 12)
- ACTN1 (actinin alpha 1)
- MACF1 (microtubule actin crosslinking factor 1)
- RPL5 (ribosomal protein L5)
- FUBP1 (far upstream element binding protein 1)
- EEF1G (eukaryotic translation elongation factor 1 gamma)
- CNBP (CCHC-type zinc finger nucleic acid binding protein)
- ITGA5 (integrin subunit alpha 5)
- RBM39 (RNA binding motif protein 39)
- HLA-A (major histocompatibility complex, class I, A)
- FLNB (filamin B)
- NPTN (neuroplastin)
- STAT2 (signal transducer and activator of transcription 2)

Decreased expression (100):
VIM, HSPA5, ITGB1, PSD3, FTL, PGK1, DCBLD2, CXCL8, CD44, HSP90B1, H1-0, PARP14, RPLP1, RRBP1, STC1, HDLBP, AHNAK, RAD21, SLC25A36, IER3, DDX17, FHIT, TIMP3, TFPI2, FTH1,
TPM1, YWHAZ, LOC112694756, FRMD4A, P4HA2, PDIA3, BZW1, PNRC1, CDCP1, IFI16, PKM, ZBTB20, IFIH1, DLG1, ZSWIM6, BTG1, PLIN2, ANXA2, CLIC4, ROBO1, GNAS, GBE1, BPTF, NFE2L2, IMMP2L,
HSP90AA1, ARF1, CENPF, CHD9, PLOD2, SP100, RSL1D1, TUBB, TIMP1, PDE4D, ZBTB38, OSMR, STAU1, MAP1B, HIVEP3, TMSB10, ASPH, FBXO11, GOLGB1, LMAN1, B2M, PDLIM5, ASPM, ERRFI1, ANKRD28,
MATR3, PLCB1, PJA2, TP63, TAX1BP1, SHISA5, SMYD3, RPL4, SAMD9, ATM, ATRX, ETS1, NPAS2, MAGI2, PPP2R3A, SVIL, SCLT1, LYST, RPS24, CCT4, SENP5, PHF14, MAP4, EIF4G3, NSD3
